# ACVR2A

Organism: Homo sapiens
Source: Harmonizome dataset LINCS L1000 CMAP CRISPR Knockout Consensus Signatures
Set type: gene perturbation
Association: gene-gene associations by differential expression of gene A following perturbation of gene B
Measurement: gene expression by L1000 assay

activin A receptor, type IIA. This gene encodes a receptor that mediates the functions of activins, which are members of the transforming growth factor-beta (TGF-beta) superfamily involved in diverse biological processes. The encoded protein is a transmembrane serine-threonine kinase receptor which mediates signaling by forming heterodimeric complexes with various combinations of type I and type II receptors and ligands in a cell-specific manner. The encoded type II receptor is primarily involved in ligand-binding and includes an extracellular ligand-binding domain, a transmembrane domain and a cytoplasmic serine-threonine kinase domain. This gene may be associated with susceptibility to preeclampsia, a pregnancy-related disease which can result in maternal and fetal morbidity and mortality. Alternative splicing results in multiple transcript variants of this gene. [provided by RefSeq, Jun 2013] (NCBI Entrez Gene Database, 92)

Increased expression (250):
PCNA, ALOX5AP, TFF1, CEACAM5, IFI27, TFF3, PODXL, SLC39A8, NPIPB3, CDH17, AOC1, NOP56, CLEC11A, FAR2, GUSBP3, LSM5, IFITM1, MAP4K4, CA2, CD14, S100A10, GATA6, TYMS, FCGBP, TMEM230,
MUC2, SERPINB6, KLF6, RASSF2, HOXB7, SPINK4, RUBCNL, CA12, ALDH1A3, SATB2, IRS2, OXA1L, PKP2, GSTP1, BIK, REG1A, SERPINB1, RELB, SNRPB, PHB1, QDPR, CLCA1, ERAP2, SLC2A5, MAP7,
RPL36, TARBP1, RARRES1, SLC25A37, CHEK1, EDF1, MPO, ARHGEF10, PMAIP1, CRK, CDC20, PLCB4, IDH3B, SCGB2A2, KBTBD11, TLR4, AHNAK2, USH1C, CDS2, LCP1, GALNT6, ECI2, GALNT12, EMX2, PELI2,
PCLAF, RHOH, ACTB, MCL1, PFKFB3, NETO2, NME1, IVNS1ABP, AMACR, VPREB1, MALL, HERC6, STK17A, SLC16A1, RPH3AL, ATP8B1, COCH, TMEM131L, XK, UBE2L6, PAEP, PLIN3, REG3A, LEFTY1, TXN,
KCTD12, FKBP1A, AHCYL2, ZG16, MRPS2, FA2H, GAB2, IL18, FCER1G, ZNF44, LCP2, GPI, SCNN1A, AKIRIN1, PPID, CEACAM1, UGT2B17, FERMT1, ACLY, NKX2-1, ENPP2, IFITM3, PRSS3, CCNA2, NIP7,
HSD11B2, IFITM2, ZNF281, IFI44L, CKS2, SNHG14, ABCA1, C5AR1, ABCG2, DNTT, MLXIP, MS4A4A, SNRPD1, ZKSCAN1, BPHL, ANKRD10, ATXN3, RBM47, TEX10, BLVRB, GTF2H2B, ABCG1, SLC26A3, ZNF160, CEACAM6,
NPM1, CDKN2A, SLC44A4, LRRC37A3, POPDC3, CST7, PSMB7, APOC1, TNFRSF10B, GPA33, SASH3, ABHD17B, IFIT3, CHAC1, MCAM, SMURF2, FAM222B, EEF1D, KAT6A, LAPTM5, PSMB8, ECPAS, DENND4C, HLA-F-AS1, SCGB2A1,
AKAP12, CXCL5, ZNF22, PSAP, GYPC, NDRG1, TCN1, FCGR2A, EGR1, ZMAT3, HNRNPH1, SSBP1, LRRC59, SLC12A2, CTSG, SET, SNRPD2, ATG3, RFTN1, EIF2S3, NR4A2, ZNF573, ATP8A1, SEC61B, KIF3B,
KLK10, NUBPL, RAP1GAP2, CXCL3, POLR2I, HBEGF, S100A12, CCDC68, LRRC19, HSPA2, DMTF1, GALNT14, IFIT1, UCHL1, PLS1, RPL10, UTP14A, TIPIN, SLC4A4, SMAD4, OGA, ADA, CALML4, PRTN3, SLC7A11,
SPATA7, H2BC5, ADISSP, MYO5A, KAT7, PRKAG2, REG1B, MS4A6A, YWHAE, FOSL2, EIF4A3, L1TD1, CTBP2, MKNK2, H2AZ1, CLTB, UNC13B, LONP2, FZD3, PDZK1, CSNK2A1, TCF7, PITX1, PAK1, PUF60

Decreased expression (249):
AKR1C2, KRT23, KYNU, ELN, PEG10, S100A8, AKR1C1, SDC1, CYP1B1, FGFR3, DLK1, RTN2, ALB, TMT1A, PPP1R3C, MAGEA3, ASPN, EMP2, TBC1D9, TNNI2, ROBO1, GPC3, FBLN1, SEMA3C, TACSTD2,
VTCN1, MGP, FABP4, MYBPC1, CHRDL1, NTRK2, ACTA1, AKR1C3, CFH, DCN, GAS1, SCUBE2, NIBAN1, APOB, CEP15, MPZL2, TP63, TSPO, MFAP4, CPE, KRT7, HAT1, GSTM3, KRT17, SGCE,
APOH, PSCA, MMP7, AZGP1, TIMP3, MMP2, RTN1, PTN, DES, CCP110, TFAP2A, C4BPA, CES1, TNC, DNAJA3, PPL, KLHDC3, SEPTIN10, COL11A1, CXCL14, SFRP1, PDLIM3, SLPI, CRIP2, CYB5R1,
TTN, CADM1, TPPP3, UCP2, KRT13, SORBS2, COL14A1, F5, SLC38A1, PHTF2, ALOX5, NIT1, S100A2, ATP2A2, DHRS2, FBXO21, NELL2, TXNDC9, CD58, KRT15, HSD17B2, PDGFRA, DDR2, LY6E, IGSF3,
ACKR3, FGFR2, SLIT2, F3, CPB2, SDC2, LUM, PKIA, NXN, GUCY1A1, IGFBP1, ABAT, FRZB, KRT5, EEF1A2, SNAI2, APOBEC3B, RXRA, APPBP2, TNNC2, WNT5A, SERPINB8, PAH, SNAP25, SLC7A8,
TM4SF4, CLEC3B, ITIH2, LYPLA1, CKM, CLU, MAOA, NUPR1, AQP3, AGT, HNMT, ARB2A, OLFM1, ID4, C1R, MEST, BGN, C4BPB, SERPINA7, NDRG2, PERP, COBLL1, AHSG, AHR, PENK,
MYL2, MYL1, APOD, OBSL1, ANGPTL2, TM4SF1, MB, HPGD, NCKAP1, PPP3CB, MYL11, ZBTB16, ALDH4A1, SERPINA3, S100A7, CSGALNACT1, ENOPH1, TRIM29, FBLN2, ELF5, PCK2, TSPAN9, KAZN, GPNMB, GSTA1,
ACVR1, MEIS2, AMBP, TMEM106B, GPX2, TSPYL5, GATA2, GNG11, LIMCH1, TNNT1, HPD, BMI1, DLX5, CTSK, APOC3, SUSD4, CYP4B1, MYH2, MAGEA12, FZD10, MFAP2, CNN1, APOA1, IL1R1, ACKR1,
HCRT, LMO3, CD40, RBX1, NPTXR, UPK1B, HLA-DQA1, USP13, INPP5A, PLPP3, SLN, PCP4, DPT, HACL2, SAA4, COL16A1, COL2A1, ZIC1, GLUD1, APOL1, EFS, RAP2A, EFHD1, EXT1, S100P,
STEAP3, PIR, LYPD3, SQLE, L1CAM, TAX1BP1, ACTC1, EFHC1, SERPINF1, MAPK6, ARID4A, MYBL1, CD36, IRS1, PCLO, HSPB7, ALCAM, CEP57, SUB1, CLDN1, ARHGEF4, KLHL41, ARNT2, NPY1R

Link: https://ncbi.nlm.nih.gov/gene/92
